Math1-Cre Smom2 Genetic Medulloblastoma GSE104633 1
Mus musculus, Enrichr library RNAseq Automatic GEO Signatures Mouse

Study: GSE104633
Set type: genes differentially expressed between conditions of a GEO RNA-seq study

Up-regulated or higher (250):
Smc4, Knstrn, Mcm5, Ska2, Rpl18a, Cenpf, Ptbp1, Dcx, Mki67, Topbp1, Syncrip, Impdh2, F2r, Jpt2, Tmsb10, Baz1a, Mycn, Ect2, Igfbpl1, Cdh20, Pdlim3, Uhrf1, Anp32e, Plppr1, Lap3,
Rai14, Ezh2, G3bp1, Brca1, Sox11, Cenpk, Rps12-ps3, Rplp0, Smc2, Cdk6, Kif11, Prim1, Nasp, Tpm4, Tshz2, Mdc1, Fbl, Hmgb3, Prmt1, Sox4, Kif14, Mcm4, Ddx21, Erh, Sfrp1,
Pou3f2, Pola1, Mims2, Rps2, Bub1, Ncapg2, Bcl11a, Ckap2l, Tubb2b, Rps2-ps13, Rpl41, Ccnd2, Ticrr, Kif20b, Mcm3, D430019H16Rik, Lyz2, Slfn9, Rnd3, Top2a, G2e3, Exo1, Rpl18, Rpl19, Nedd1,
Mndal, Ccnd1, Map3k1, Chaf1b, Plk4, Chek1, Cenpe, Knl1, Hmgn2, Atad2, Rpl13a, Rps18-ps6, Hk2, Gsg1l, Mex3a, Insm1, Lgals1, Zwilch, Cecr2, Hnrnpa1, Pcna, Ncaph, Dtl, Gas2l3, Pclaf,
Txnrd1, Cks1b, Mad2l1, Sinhcaf, Cdk1, Rassf4, Rack1, Tfdp1, Rad51ap1, Sgo1, Nup107, Lig1, Incenp, Gm10182, Egfr, Ppp1r14b, Kntc1, Mcm6, Cdca7l, Adgra3, Atad5, Clspn, Pdgfra, Rps18, E130114P18Rik,
Apex1, Cracd, Kif2c, Hells, Tyms, Frmd4a, Dock11, Hnrnpab, Tgif1, Dbf4, Hjurp, Aspm, Mycl, Rps8, Antxr2, Marcksl1, Neil3, Pabpc1, Tacc3, Hirip3, Rps28, Rrm1, Cep192, Ccnb1, Rps14,
Cog7, Kif15, Septin9, Nt5dc2, Rps9, Cdk2ap1, Rbl1, Prr11, Sgo2a, Ypel1, Zeb1, Smarce1, Tead1, Racgap1, Sncaip, Rps6, Rpl15, Cxcr4, Cd24a, Lrig3, Ckap2, Cdk4, Kif4, Ranbp1, Hmgb2,
Ifitm2, Ddr2, Nuf2, Rpl35rt, Crmp1, Rcn1, Dsn1, Nav1, Ccna2, Rassf3, Mcm7, Nhlh2, Qser1, Cdca3, Frmd4b, Gm9625, Cbfb, Dpysl3, Ncapd2, Ezr, Prc1, Kif20a, Shcbp1, Poc1b, Cdca8,
Rpl23a, Cep55, Cdca7, Tpx2, Cdkn2c, Dcc, Ttf2, Nusap1, Lmnb1, Cks2, Ralgps2, Pdzrn3, Inka2, Draxin, Jpt1, Hpca, Hrk, Mis18bp1, Cdc20, Ebf3, Tubb5, Zdbf2, Pa2g4, Ncapg, Smarcc1,
H2az1, Cip2a, Idh2, Ier5, Ssrp1, Mcm2, Dck, Nfib, Rps15, Hnrnpf, Actl6a, Kpna2, Basp1, Bub1b, Tmpo, Tox3, Slc29a1, Arhgap11a, Fnbp1l, Nnat, Rrm2, Hmmr, Rpl7a, Rps5, Ptma

Down-regulated or lower (250):
A2m, Aak1, Abca8b, Ablim3, Acsl6, Adam22, Adam23, Afap1l2, Ahcyl2, Aifm3, Ak4, Akap7, Aldoa, Ankrd34a, Ankrd34b, Ano3, Aplp2, Ar, Araf, Arl4c, Atp6v1g2, Atp8a1, B230217C12Rik, B4galt6, Bcl6,
Bhlhe40, Brinp1, Ca10, Ca4, Cacna1i, Cacna2d3, Camk2b, Camk2d, Camk4, Camkk2, Cbln1, Ccdc92, Cd47, Cdh7, Cdk5r2, Chgb, Chl1, Ckmt1, Clip1, Clstn2, Cnksr3, Cnpy1, Cnr1, Cntn4, Coro2a,
Cplx1, Cpne9, Crhr1, Cyfip2, Dbndd2, Ddo, Dipk2a, Disp2, Dlg1, Dlgap1, Dnaja4, Dnajb2, Dnajc6, Dner, Dock9, Dtna, Dusp3, Dync1i1, Eef1a2, Elmod1, Eno2, Epb41l4b, Extl2, Faah, Fabp3,
Faim2, Far2, Fbxw7, Fgf11, Fn3k, Fnbp1, Gabrd, Gad1, Garnl3, Gdf10, Gng13, Got1, Gpr158, Gpr37, Gria4, Grina, Grm1, Hacl2, Hcn1, Herc3, Hook1, Hs3st1, Hspa4l, Il16, Inpp4a,
Inpp5a, Inpp5j, Kcnd2, Kcnd3, Kcnj9, Kcnt1, Kctd12, Kit, Lgi1, Lmbrd1, Lsm11, Lypd6, Mamld1, Map3k5, Mapre3, Mbnl2, Megf10, Megf11, Mgat5, Mgst3, Micu3, Mpp3, Mybpc1, Nceh1, Ndrg4,
Ndst3, Nipal2, Nkiras1, Nptn, Nrxn3, Nsg1, Ntm, Nwd2, Olfm1, Parm1, Pdk2, Pfkm, Pfkp, Pgbd5, Pip5k1b, Pkp4, Plcb4, Pld5, Plekhb2, Plpp6, Plppr4, Ppfia4, Ppip5k1, Ppp1r1b, Prkar1b,
Prkcd, Prkce, Prkcz, Prnp, Prrt1, Prrt2, Prune2, Prxl2a, Ptgds, Ptpn22, Ptpre, Rab3a, Rapgef4, Rbfox1, Reep2, Reps2, Rims1, Rmdn3, Rnf112, Rnf182, Rnf19b, Ryr2, Ryr3, Scd3, Scn1b,
Scn2b, Sel1l3, Selenom, Sla, Septin4, Septin5, Serpini1, Sez6l2, Sgpp2, Sh3gl2, Sirpa, Slc12a5, Slc1a6, Slc35f3, Slc35g2, Slc4a10, Slco3a1, Slitrk4, Snap91, Sncb, Snhg11, Snrk, Sorcs3, Sowahb, Spock3,
Spryd3, St6galnac6, St8sia5, Steap2, Strip2, Stxbp1, Sv2a, Svop, Sybu, Syn1, Syn2, Syne1, Synj1, Syp, Syt1, Sytl2, Tbc1d30, Tenm1, Tlcd4, Tm6sf1, Tmbim1, Tmed8, Tmem229b, Tmem240, Tmem25,
Tmem38a, Tmem50b, Tmem59l, Tmem62, Tmem63c, Tpi1, Trhde, Trim9, Trmt9b, Trnp1, Trpc3, Tspyl4, Ttc39b, Ttc7b, Tuba4a, Tubb4a, Tunar, Unc80, Usp2, Vamp2, Vat1l, Vldlr, Wnt7a, Xk, Zdhhc14
